Organism: Homo sapiens
Source: Enrichr library LINCS L1000 Chem Pert
Set type: genes differentially expressed after treatment with a drug or compound
Resource: https://clue.io/

Up-regulated or higher (119):
CASK, CREG1, H2BC4, AQP4, CHI3L2, NPC2, PID1, LAMP3, NEU1, NOL3, MTSS1, SNN, CACNA2D2, MYO1B, H2BC12, PCDH9, H2BC21, ASTN2, H2BC12L, BCL6, KCNN3, PIN1, CXCL13, CTSH, ACP3,
CTSB, TSPAN3, SH3BGR, CDKN1A, FGG, SERPINI1, ACSL1, FPR1, DMXL2, TPST2, PRAF2, JARID2, TM7SF2, EFNB2, GSTA4, H2BC6, NAMPT, HSPB8, FZD7, NELL2, IDI1, STX12, PTGDS, H4C8, EZR,
TBX3, FBXW7, BEX1, DDX3Y, GJA1, ANKRD10, SOX9, LTF, H3C10, H1-2, TUBB2A, ENO2, SCD, RPS4Y1, NCAM1, C14orf132, SOD2, TIAM1, MYCBP2, RHOB, ALDH3A2, ASNS, WDR7, ATP1B1, MAP1B,
FYN, CHI3L1, LMO3, NNMT, REEP1, TPD52L1, ENPP2, TSPAN7, H2BC9, GLRX, UNC13B, UGCG, RGS2, H2AC25, STXBP1, GEM, C4BPA, AHCYL2, CEMIP, SELENOP, S100A8, MAP1A, TMSB15A, H2AC6, H2BC7,
ELOVL5, GM2A, AGT, FGB, IL13RA2, HSD17B4, SLC25A4, PEX11A, SERPINB5, H2BC5, ETV5, NPTX2, SERPINB4, KRT14, SPTSSA, CTH, APOD, RBM6, SYBU

Down-regulated or lower (100):
ADGRG6 AKT3 ALDH1A1 AMIGO2 ANXA1 APOBEC3G ATF1 BHLHE41 BST2 C1QBP CBR3 CD52 CDC20 CDK4 CILP CISH COL10A1 COL11A1 CRIM1 CRYBG1 DHRS2 EIF4A1 EIF5A ELF4 EPCAM
FBL FBN1 FBN2 FCHO1 FNDC3B GNG11 HEATR1 HMGA1 HOXA5 HOXB7 HSD17B11 IFRD2 IGF2BP3 IGFBP7 IL7R INAVA JADE2 KRT18 KRT19 LGALS3BP LRRC17 LXN LYPD1 MAFF MAGEA12
MAGEA3 MAGEA6 MAL MAPK13 MDK NMI NT5E PDGFC PDGFD PDGFRL PERP PFKP PLAAT4 PLAC8 PLAU PLLP PPP1R14B PSMB10 PSMB8 PTGER2 PTPRO RCN1 SCRN1 SFRP1 SFRP4
SGCE SLC16A3 SORBS3 SORL1 SOX4 SPINT1 TFPI2 THBS1 TLCD3A TLE2 TM4SF1 TNFRSF11B TNS3 TP53 TPM1 TSKU TSPAN4 UPP1 VCAN VGLL1 VIM WNT5A XBP1 XIST ZNF512B

Gene set: LJP006 BT20 24H-XMD-1150-10
